DL-TBOA
Homo sapiens, Enrichr library LINCS L1000 Chem Pert Consensus Sigs

Set type: genes differentially expressed after treatment with a drug or compound
Resource: https://maayanlab.cloud/sigcom-lincs/#/Download

Up-regulated or higher (248):
ABCE1, AEBP1, AHSG, ALB, ALCAM, ANXA1, APOB, APOH, ARNT2, ASF1B, ASPM, ATAD2, AURKA, AURKB, AZGP1, AZU1, BANF1, BAZ1A, BEX1, BIRC5, BNC2, BTG3, BUB1, BUB1B, C2CD5,
CA2, CAD, CADM1, CARHSP1, CBFB, CBX1, CBX5, CCNA2, CCNB1, CCND1, CCND3, CCNE2, CCNF, CCP110, CCT5, CDC20, CDC45, CDC6, CDC7, CDCA3, CDCA8, CDK1, CDK2, CDKN3, CENPU,
CKS2, CLEC11A, COL10A1, CSE1L, CX3CR1, DEFB1, DEPDC1, DHFR, DHRS2, DKK1, DLC1, DLGAP5, DLK1, DNAJA3, DNAJC9, DNMT1, DONSON, DTL, DTYMK, DUSP1, DUT, EIF5A, ELANE, ESPL1, ESR1,
FANCI, FARSA, FEN1, FKBP4, FOSB, FOSL1, FOXM1, FUS, G0S2, GINS1, GINS2, GTSE1, HJURP, HMGB1, HMGB2, HMOX2, HNRNPA2B1, HNRNPA3, HNRNPAB, HNRNPD, HNRNPH3, HNRNPM, HOXB7, HPGD, HSP90AA1,
HSPD1, ID1, ID3, ITGA6, ITIH2, JPT1, JUN, KCTD12, KIF11, KIF18B, KIF20A, KIF4A, KIFC1, KLF6, KPNA2, KRT15, LAMP5, LEF1, LGALS3BP, LMNB1, LRRC41, LSM6, MAD2L1, MAGED1, MAMLD1,
MCM10, MCM2, MCM3, MCM4, MCM5, MCM7, MKI67, MPDU1, MRPL12, MSH2, MYBL1, MYBL2, MYO1B, NASP, NCAM1, NCAPG, NCAPG2, NCAPH, NDC80, NDRG2, NEIL3, NEMP1, NETO2, NID1, NMT1,
NOLC1, NOP16, NPIPB3, NR2F2, NT5E, NUP85, NUP88, NUSAP1, OIP5, PA2G4, PAF1, PARP2, PBK, PCDH9, PCLAF, PDGFC, PEG10, PEG3, PFAS, PLAU, PLK1, PNN, POLA2, POLE2, POLR3K,
PON3, PRC1, PRKCA, PRKDC, PRR11, PRTN3, PSRC1, PTTG1, RACGAP1, RAD54B, RANBP1, RBMS1, RBP1, REEP1, RFC3, RFC5, RHOBTB3, RNASEH2A, RRM1, RRM2, RRS1, SCGB2A1, SERPINA5, SFPQ, SFRP1,
SHCBP1, SLIT2, SMARCA1, SMC1A, SMC2, SMC4, SPC25, SPDL1, SRM, SRSF1, SRSF10, SRSF7, STIP1, STMN1, SUPT16H, TACC3, TACSTD2, TCN1, TFDP1, TFPI2, TGFBR2, TIMELESS, TK1, TMPO, TOP2A,
TPX2, TRIP13, TSPAN5, TSPAN8, TSPYL5, TUBB, TUBB3, TUBB4B, TUBG1, TYMS, U2AF1, UBE2C, UBE2E3, UBE2S, UGT2B28, USP11, USP13, VRK1, YWHAH, ZBTB20, ZNF512B, ZWILCH, ZWINT

Down-regulated or lower (244):
ABCA1, ABCG1, ABHD4, ACKR3, ADA, ADM, AGTPBP1, AKR1C3, AQP3, ASAH1, ASNS, ASS1, ATF3, ATF4, ATMIN, ATP6V1D, ATP6V1G1, BCAT1, BCL3, BHLHE40, BLVRB, BNIP3L, C1QB, C1S, C5AR1,
CAMLG, CBS, CCDC28A, CCL18, CCNB1IP1, CCNG2, CCR1, CD163, CD300A, CD48, CD52, CD55, CD86, CD9, CDK19, CDK7, CDKN1A, CEACAM5, CFB, CLDN10, CLEC2B, CLEC3B, CLU, COXFA4L2, CPS1,
CREBL2, CRIP1, CRYL1, CSGALNACT1, CTBS, CTH, CXCL13, CYP1B1, DDIT3, DDIT4, DEPP1, DHRS7, DNAJB2, DNAJB9, DRAM1, DUSP22, EFNA1, ENO2, EPPK1, ETHE1, FCGR2B, FIS1, FTH1, FUCA1, GAA,
GABARAPL1, GATA6, GBP2, GCLC, GCLM, GDF15, GLUL, GOLPH3L, GPC4, GPNMB, GPR137B, GPX3, GRB10, GRB7, GRINA, GSTT1, HBP1, HILPDA, HMG20B, HMOX1, HNRNPH2, HOPX, HSPA6, HTATIP2, IDH1,
IFI30, IFI44L, IFI6, IFITM1, IFITM2, IFITM3, IFT20, IGBP1, IL15, INSIG1, ITGAV, KCNE4, KCNJ15, KLHDC2, KLHL24, KRT17, KYNU, LAMA5, LAMP3, LGMN, LITAF, LMBRD1, LMOD1, LPCAT1, LY6E,
LY96, MAFB, MAOA, MAP1LC3B, MAP7, ME1, MKRN1, MMP10, MS4A4A, MSRB2, MXI1, MYCL, MYO1D, NAMPT, NCF2, NDRG1, NEU1, NFIL3, NMRK1, NNMT, NOP53, NPC1, NPC2, NPL, NQO2,
NRBF2, NRIP1, NTS, NUPR1, OPTN, PCK1, PCK2, PDGFA, PDLIM3, PELI2, PIK3IP1, PIR, PKIG, PLA2G2A, PLEKHO2, PLIN2, POLR1D, POSTN, PROM1, PSAP, PSMB8, PSMB9, PTGIS, PTK2, R3HDM4,
RAB9A, RARRES1, RBM47, REG1A, REG1B, RGS2, RIOK3, RIT1, RNF19B, RNMT, RRAGC, S100P, SAT1, SCD, SELENOW, SERPINB1, SERPINB6, SESN1, SH3BP5, SIGIRR, SIK1, SLC12A2, SLC12A7, SLC16A6, SLC1A1,
SLC30A1, SLC6A8, SLC7A11, SLC7A7, SMAD3, SQSTM1, SRC, SRGN, STK26, STK38L, STOM, SYF2, TFPI, TGM2, TIGAR, TIMM9, TIMP4, TKT, TLR4, TMEM135, TMEM140, TNFAIP2, TNFSF10, TNIP1, TPM2,
TPP1, TRIB3, TRIM16, TSC22D3, TUFT1, USP3, VAT1, VCAM1, VEGFA, WBP2, WIPI1, YPEL5, ZDHHC11, ZFAND1, ZMAT3, ZMYM2, ZNF226, ZNF277, ZNF395
